Gene set: LJP008 A549 24H-mocetinostat-0.12
Species: Homo sapiens
Database: Enrichr library LINCS L1000 Chem Pert
Set type: genes differentially expressed after treatment with a drug or compound
Resource: https://clue.io/

Up-regulated or higher (23):
ATF3, CCL20, CD44, CHI3L1, CXCL2, CXCL8, DPYSL3, FERMT2, FN1, HMOX1, IER3, IGF2BP3, LOXL2, MAFF, PLPP1, PSMB9, RCAN1, RGS2, SCRG1, SERPINE1, SLC7A11, TUBB2B, VNN1

Down-regulated or lower (14):
ARMCX1, CAST, CXCL14, GOLGA8A, GOLGA8B, HPGD, KAT6B, LXN, MDFIC, PAN2, PLAC8, PLAGL1, SESN1, TBC1D9
